Organism: Homo sapiens
Source: Harmonizome dataset LINCS L1000 CMAP CRISPR Knockout Consensus Signatures
Set type: gene perturbation
Association: gene-gene associations by differential expression of gene A following perturbation of gene B
Measurement: gene expression by L1000 assay

Increased expression (250):
SELENOP, IGFBP5, RPS4Y1, TFF3, MAP7, SCD, AKR1C3, TNC, ENPP2, EIF1AY, KRT19, NTS, TIMP3, HMGB3, ABCC4, SPRED2, BEX1, SKP2, FGFR3, FIS1, A2M, SPARCL1, AKR1C1, KDM5D, NPY1R,
GPNMB, FABP1, CDH1, GRIA2, CHN2, LRIG1, PTPRD, TSPAN8, ST6GAL1, RAMP1, TMEM158, LGR5, RNASE1, CPB1, PSMD10, RAPGEF5, CP, SUMO3, DLK1, PRC1, FASN, NCAPD3, KIF20A, HEPH, CLCA1,
TGFBI, AKR1C2, NUSAP1, TMEM126B, RGCC, SERPINF1, TMEM14B, MAOA, STEAP1, COL15A1, PCK1, FZD5, GLUL, SEPTIN10, C3, DEFA5, RGS5, NEO1, PBX1, BASP1, THAP12, MEIS1, AGT, SAR1B, MMP9,
AGR2, PCNA, MYO1D, TIMM17B, HMGB2, RAB40B, ACYP2, ELN, RACGAP1, SLC24A3, NDUFB6, NPM3, SERPINA1, TRIB2, SPON2, CHN1, PTK2, ABHD6, GSTA1, LPAR1, AMD1, PCDH17, TMT1A, EPCAM, APOB,
H1-2, APOA2, APOA1, PSMA2, GALNT3, WFDC2, PLPPR1, MSMB, RBX1, TOX3, TSPAN7, SPON1, TPSAB1, NYNRIN, FAM3C, PTN, GTF2A2, NKX2-2, CCL21, CD9, SPTSSA, TBL1XR1, BCAT2, METTL5, MRPL48,
ANPEP, ADAM9, FADS1, PTTG1, RTN2, COX7B, AGTR1, RAMP3, PFDN4, TBC1D12, MELK, LGALS4, REG3A, ITGAE, CALML4, FGF13, TMSB15A, TSPAN12, TOP2A, PRKAR2B, CAPZA2, CCND2, SEPHS1, TARDBP, HADHA,
INSIG1, PLPP1, RAB33A, MGST3, AKAP7, PRDX3, BTF3P11, EPS8, HLA-DRA, MAD2L1, IDO1, XYLT1, PLS1, UGT2B17, COXFA4, PPA2, SELENOW, LIMA1, RPA3, SDC2, ADO, DEFA6, HSD17B2, PLAAT4, COMMD10,
PIN1, ZFP36L2, KCNE4, REG1B, LMO2, TIMM8B, KRT20, ADCY1, NME4, RBM47, RARRES1, PCLAF, ZNF532, DEPTOR, DNMT1, DDX3Y, CHI3L1, SI, CKS1B, UAP1, SH3BP4, SPINT2, CBX1, GRB7, GLCE,
SERPINI1, ZCCHC14, ASPM, GPA33, POLE2, TBC1D16, CKS2, DNASE1L3, LSM5, SUCLA2, ALDH1A1, SCRG1, ICMT, DTX4, CHST1, APOC3, CRMP1, ACAT1, ECT2, PLEKHF2, GAS6, NME3, H2AX, SUN1, SQLE,
ISYNA1, DHCR24, CKAP2, SNRPG, NINJ2, HMGB1, OLFM1, AHSG, PRKCI, GAS1, TGM2, ADAM28, FCER1G, MYB, ALDH3A1, CTNNAL1, HSBP1, RBPJ, MPHOSPH6, MYCN, SH3BGRL, IPO13, NIF3L1, TFF1, BACE1

Decreased expression (249):
AKAP12, ISG15, IFI27, XIC, KRT14, NFATC3, GPM6B, MX1, CHAC1, IFIT1, IFI44L, HSPB1, IFI6, S100A7, BST2, S100A2, STK10, RNF167, SP110, IFIT3, HERC6, PNMA2, ERAP2, BMP4, RIGI,
CDKN1A, KRT1, RXYLT1, IFI44, CALML5, HERC5, OASL, AMIGO2, PSMD4, MX2, ZMAT3, GABRP, CCN2, PDZK1IP1, TNFRSF10B, MT1H, OAS1, OAS2, TFPI2, IFIH1, WARS1, HMOX1, MT2A, RFC2, DKK1,
ZNF185, PITX3, MBOAT7, IRF7, KLF6, CRYAB, USP18, MVP, FOXO1, TNIP1, STXBP2, NFKBIA, ATF3, WDR7, CTTN, SAMD9, LY6D, DDX60, MCL1, FLRT3, MMP7, APOBEC3A, PIK3CD, CRCT1, PSAP,
AHNAK2, KRT16, MICAL2, PTGES, EIF5, TYRP1, SERPINB5, IFIT5, ASS1, TUBB2B, LCP1, ID3, HBEGF, KLF2, CSRP1, DEFB4A, SP100, MT1HL1, CYP4B1, POLDIP2, IFI35, RHOB, FMO2, ALDH1A3, LAMB3,
S100A12, TUFT1, GBP2, RGS4, FLNA, AOX1, PRPF4, FGFR1, EIF5A, CD52, IGF1R, NAV2, CHST15, HS2ST1, MLPH, RSL1D1, RASGRP1, SP140L, UBE2L6, ABCA8, ECM1, CRK, MT1X, CXCL5, ANK3,
NRIP3, MAL, GULP1, P4HA2, HAL, DNAJA3, SLPI, RCAN1, OSBPL9, ITK, H1-0, SHFL, TNFSF4, CNN2, ABLIM1, BTG2, MICB, TMEM45A, OAS3, RAB14, L1CAM, LORICRIN, MT1G, SLC18A1, CCND3,
IVL, SPRR1A, DSC2, SMAD3, CTSA, GFPT2, RGS20, PSMB8, IL32, NOD2, ADGRL2, LIF, RRAGD, KLK10, GPRC5A, BAX, FMO1, TNFAIP2, SLC43A3, KLF9, CX3CL1, C1orf56, NFIB, MKNK2, ISG20,
IFITM3, LCN2, ZNF91, CTSS, SERPINB4, TRIM22, PDZD2, PARP12, ERAP1, RSAD2, PFKP, DSG1, SPRR1B, SPRR2B, KLK13, KYNU, AP1S2, IKBKE, TMED9, KLF7, IER2, SRPX, UBE2E3, HSPA1A, KDM5A,
GCH1, SELL, ZFAND5, EIF2S3, KRT7, RIPK2, KLK11, HOMER1, TUBA4A, PLBD1, NDRG4, PDLIM2, RHCG, BSG, ATF4, PMM2, NEBL, RELB, KRT5, SCEL, INPP4B, FOSL1, NQO1, STAT1, SSBP2,
PYGB, LHFPL2, ANO1, DLST, ITGA3, NOX4, MARF1, CXCL8, SRPX2, RUNX1, SLC39A8, DYRK3, ZC2HC1A, WWC1, DDIT3, MAGEA4, MAX, BTN3A3, PRKCH, VNN1, FBP1, SFN, IFIT2, GNPTAB

Gene set: CXCR5
chemokine (C-X-C motif) receptor 5. This gene encodes a multi-pass membrane protein that belongs to the CXC chemokine receptor family. It is expressed in mature B-cells and Burkitt's lymphoma. This cytokine receptor binds to B-lymphocyte chemoattractant (BLC), and is involved in B-cell migration into B-cell follicles of spleen and Peyer patches. Alternatively spliced transcript variants encoding different isoforms have been described for this gene. [provided by RefSeq, Aug 2011] (NCBI Entrez Gene Database, 643)
Link: https://ncbi.nlm.nih.gov/gene/643
